Gene set: Retinas 140Mg Kg Vigabatrin GSE151956 1
Species: Mus musculus
Database: Enrichr library RNAseq Automatic GEO Signatures Mouse
Study: GSE151956
Set type: genes differentially expressed between conditions of a GEO RNA-seq study

Up-regulated or higher (250):
Aff3, Eif5a2, Elfn2, Klhl13, Dpysl2, Gm12895, Ndst3, Galnt13, Bahcc1, Nlgn1, Dach2, GM17606, Syt15, Galntl6, Cldn34c1, Mef2c, Xpr1, Arhgef17, Esrp1, Acat2, Gm14288, Rad18, Arhgap5, Rhobtb3, Steap2,
Fibcd1, Slitrk2, Tril, RP23-402O17.1, Rasgrp1, Cmya5, Lpar3, S1pr2, Ncan, Cilp2, Kndc1, Gp1bb, Lrrc4c, Dbp, Col6a4, Atf2, Tbck, Upp2, Htr1d, Manea, AI593442, Atf5, Sorbs2, Notch1, Sez6l,
Kmt2d, AI987944, Xkrx, Sacs, Syt7, Kdr, Slc35f1, Dcaf7, Zxdb, Adamts19, Lrrc66, Fmn2, Abca8b, Nova2, Gm15824, Tppp, Cdk14, Ky, Zfp708, Gmfb, Ppm1k, Trpv3, S1pr3, Apc2, Pkia,
Ogfrl1, Bmerb1, St6gal2, Npy6r, Mybl1, Zfp65, Celsr2, Rpap3-ps2, Sox11, Coq8a, Zfp975, Cdc42ep1, Anks1b, Dhtkd1, Xlr3a, Tfap2b, Gpld1, Plppr5, 5530401A14Rik, Masp2, Sorcs2, Gtf2a1, Cep68, Cux2, Icam5,
Grm1, Mn1, Hepacam, Hdac11, Adgra2, Zfr2, St8sia2, Lhx9, Pnma8b, Cggbp1, Gfy, 5730507C01Rik, Cntn4, Calcrl, Cbln1, Mmp15, Cplx2, Slx4ip, Grk4, Ankrd29, Dach1, Lrrn3, Lrrc40, Gucy2g, C1ql2,
Gbp9, Slc24a2, Zik1, Stard4, Rxfp3, Shank1, Cacna1i, Gm2673, Garin3, Slc8a2, Zfp982, Fam234b, Pgm2l1, Nhlh2, Bmp3, Nr1d2, St6galnac3, Zc3h6, Zfp300, Drd1, Stx1a, Podnl1, Slc14a1, Flrt3, Prune2,
Tmc3, Dhcr24, Tmem106b, Nmnat3, Kdm4dl, Fasn, Nlgn3, Gpr37, Hmgcs1, Rps27rt, Tox3, Rbfox1, Cnksr2, Scn2b, Prr36, Grm2, C1ql1, Adora1, Rnf182, Hpcal4, Umodl1, GM20499, Thsd7b, Gm6480, Gm10330,
GM21798, Gnl3l, Rgs17, Rnf157, Fbxo41, Marcks, Zfp558, Klkb1, Extl1, Ccdc7a, Cldn12, Lrtm1, Megf10, Chtf18, Hey2, RP23-316L10.2, Rps6ka5, Adamts5, Sema3e, Cacng4, Lipg, Mfap3l, Klf3, Hrh3, Gm12896,
H3c6, Inpp4a, Hlf, Bend4, Elapor2, GM15662, Cdc34b, Epha5, Adgrb3, Srcin1, Zeb2, Nrxn2, Sorcs1, Gm43720, Cers6, Vstm2a, Fzd5, Neto2, GM9864, Kbtbd12, Armc2, Gm4294, Cpeb2, Kdm6b, Dzank1,
Sox9, Glra3, Tnfrsf13c, Cdk17, Htr2c, Lin7a, Robo2, B430203G13Rik, Obscn, Cadm2, Dpy19l3, Dapp1, Lars2, Epha4, Tmem263, Runx1t1, Mrgpre, Tcaf1, Adgrl3, Gm5784, Cnr1, Adgra1, Dipk1c, B3gnt8, Gm3752

Down-regulated or lower (250):
Acsl3, Mt3, Pdlim7, Snrpb, Actn1, Uqcrfs1, Edf1, Utp3, Col15a1, Padi1, Krt6a, Tlr7, Tsga10ip, Usp33, Susd6, Tc2n, Fam107a, Ahcyl1, Galnt18, Hif3a, Mt1, Kank3, Rhot1, Sh2d4a, Foxc1,
Arhgap10, Gm10123, Fn1, Rem2, Romo1, Coxfa4l3, Calr, Tax1bp1, Fkbp5, Gm13889, Zcchc12, Nostrin, Ip6k2, Klf4, Mall, Antkmt, Notch4, Ly6a, Npas4, Fkbp2, Relb, Lrig1, Gnb5, Alg9, Ern1,
Ccdc126, Selenbp1, Atl2, Atg16l1, Gps2, Adgrg3, A930003A15Rik, Plet1, Aff1, Ext1, Sst, Cpt1a, Bicdl1, Cdc34, Ppm1b, Stk40, Mks1, Sntg2, Ccnq, Hadha, Gabrr2, Ammecr1, Cox8a, Raly, Pde10a,
Col9a1, Vamp8, Pfkfb2, Srsf4, Fnip2, Sag, Anxa11, Naca, Smarce1, Ndufb11, Exoc3l4, Asl, Krt80, Clic4, A230052G05Rik, Srsf9, Spred3, Atp5mk, Rpl36al, Slc7a3, Ppargc1b, Elobl, Nab2, Eps8l2, Slc61a1,
Tceal6, Ptpn5, Adgrl4, Tac1, Ubap1l, Trim29, Pglyrp1, Prss22, Slc6a14, Pcolce2, Tceal9, 1500009L16Rik, Prodh, Tjp2, Ca14, Adgrf1, Bmyc, Appl2, Spred2, Fosb, Semp2l1, Plekhs1, U2af1, Cnpy3, Pros1,
Sem1, Trir, Pex5l, Als2cl, Kank1, Hcrtr1, Cox7b, Tgm2, Chkb, Tubgcp3, Sf3b6, Aldh7a1, Rabac1, Ccdc59, B4galt6, Tafa4, Hpcal1, Ubtd1, Etnppl, Mab21l4, Slc19a1, Etv5, Trafd1, Crh, Emp1,
Smpd2, Cck, Nfkb1, Triobp, Tmem26, Drap1, Upk3bl, Pak1ip1, Zbtb16, Tapt1, Cbarp, Xdh, Adam9, Klhl2, Gm43064, Col6a1, Map3k5, Mal, Smarcd2, Atf4, Adcyap1, Bax, Leo1, Ccnl1, Cables1,
Hnrnpdl, Vgf, Rnf113a1, Epc1, Nin, Tmem120b, Mylk, Arih2, Chchd1, Plekhg3, Fscn2, Grk3, Cyth1, Selenow, Raf1, Slc19a3, Adgrv1, Dnaja4, Mrps18b, Dlg5, Cdan1, Aven, Spc25, Rnf113a2, Lurap1l,
Ddit3, Guca1a, Fance, Dtx3, Dalrd3, Smox, Ubxn1, Commd4, Whrn, Sgk1, Scara5, CAAA01147332.1, Wfdc2, Ramp2, Mapk4, Rmdn3, Map3k6, Glul, Apol9a, Bcar3, C2cd2l, Tnfrsf12a, Hmgn1, Timm44, Ccna2,
Folh1, H2bc4, Snrpa1, Ccdc141, Ebpl, Hps3, Manf, Pde9a, Ilkap, Crlf3, Card19, Dpysl3, Psenen, Iscu, Emg1, Mbd1, Etv4, Chp1, Ly6c1, Dock8, Hsd17b12, Mpp3, Prdx6, Slc9d1, Ypel4
